Gene list: CPC008 HCC515 6H-vorinostat-10.0
Species: Homo sapiens
Database: Enrichr library LINCS L1000 Chem Pert
Set type: genes differentially expressed after treatment with a drug or compound
Resource: https://clue.io/

Up-regulated or higher (140):
AAK1, ABCA3, ACADL, ACKR4, ACTB, ADAMTS7, ADPRH, AKAP9, ALCAM, ALDH7A1, ALDH9A1, ALDOA, ALG8, AMACR, AMHR2, ANGEL2, ANK2, ANKRA2, ANXA7, AP3S2, APBA1, APBB2, APMAP, APOC1, APOE,
AQP4, ARFIP2, ARHGAP28, ARID1A, ARID4B, ARL4C, ARL6IP4, ATF7IP, ATG3, AURKB, B9D1, BAX, BCL6, BMP15, BRIP1, C11orf71, C1orf35, C1QA, C2orf72, C9orf40, CA12, CA5BP1, CACNA1D, CAPN9, CASQ2,
CCDC144A, CCDC59, CCNA1, CCNA2, CD2AP, CDC14B, CDKN2A, CEACAM3, CEP63, CHRDL1, CHRNA2, CLEC1B, CMA1, COL1A1, COL4A3, COPS7B, COPS8, CREG1, CRH, CRISP1, CSGALNACT2, CXCL3, CYP21A2, CYP2A7, CYP3A43,
DAG1, DCUN1D4, DHRS12, DKC1, DLGAP2, DNAH3, DNAJB1, DNTTIP2, DRP2, DSG2, DST, EHD4, EIF4B, ELOC, EPS8L1, EXOG, FAH, FBXO24, FCGR2C, GADD45A, GHR, GOLGA1, GORASP2, GRN, GYG2,
H2AX, HERC6, HES1, HLA-DRA, HMOX2, HOMER3, HTR5A, IGHM, IKBKE, ISOC1, ITIH3, KCNQ1, LTBP4, MAP2K5, MLLT11, NPY, PDE6G, PGAP6, PGM1, PLS1, PNLIPRP2, PPIB, PRCP, PROS1, PSEN1,
RADX, RETREG2, RIPOR1, SDHAF3, SLC25A4, SMC3, STUM, STX1A, TAF9B, TEDC2, THAP12, TMEM97, VCAM1, ZNF451, ZNF586

Down-regulated or lower (120):
- AASDHPPT (aminoadipate-semialdehyde dehydrogenase-phosphopantetheinyl transferase)
- ACSBG1 (acyl-CoA synthetase bubblegum family member 1)
- ACTR2 (actin related protein 2)
- ADCY1 (adenylate cyclase 1)
- ADSL (adenylosuccinate lyase)
- AKR1C1 (aldo-keto reductase family 1 member C1)
- AKT3 (AKT serine/threonine kinase 3)
- ANK1 (ankyrin 1)
- APOBEC3G (apolipoprotein B mRNA editing enzyme catalytic subunit 3G)
- ARHGAP25 (Rho GTPase activating protein 25)
- ARIH2 (ariadne RBR E3 ubiquitin protein ligase 2)
- ARL3 (ARF like GTPase 3)
- ASGR1 (asialoglycoprotein receptor 1)
- ASMT (acetylserotonin O-methyltransferase)
- ATP6V0A4 (ATPase H+ transporting V0 subunit a4)
- AUP1 (AUP1 lipid droplet regulating VLDL assembly factor)
- B3GALT1 (beta-1,3-galactosyltransferase 1)
- BEX4 (brain expressed X-linked 4)
- BHLHE40 (basic helix-loop-helix family member e40)
- BIN1 (bridging integrator 1)
- BMP4 (bone morphogenetic protein 4)
- BPHL (biphenyl hydrolase like)
- C4BPA (complement component 4 binding protein alpha)
- C6 (complement C6)
- CACNG2 (calcium voltage-gated channel auxiliary subunit gamma 2)
- CALU (calumenin)
- CALY (calcyon neuron specific vesicular protein)
- CASP3 (caspase 3)
- CASP6 (caspase 6)
- CCDC81 (coiled-coil domain containing 81)
- CCDC88A (coiled-coil and HOOK domain protein 88A)
- CCL22 (C-C motif chemokine ligand 22)
- CDH6 (cadherin 6)
- CDHR1 (cadherin related family member 1)
- CDHR5 (cadherin related family member 5)
- CDK9 (cyclin dependent kinase 9)
- CEP43 (centrosomal protein 43)
- CISD1 (CDGSH iron sulfur domain 1)
- CLDN7 (claudin 7)
- CMAS (cytidine monophosphate N-acetylneuraminic acid synthetase)
- COA1 (cytochrome c oxidase assembly factor 1)
- COMT (catechol-O-methyltransferase)
- CREB1 (cAMP responsive element binding protein 1)
- CROCC (ciliary rootlet coiled-coil, rootletin)
- CYB561D2 (cytochrome b561 family member D2)
- CYP2A7P1 (cytochrome P450 family 2 subfamily A member 7 pseudogene 1)
- CYTH1 (cytohesin 1)
- DAXX (death domain associated protein)
- DDX3X (DEAD-box helicase 3 X-linked)
- DDX43 (DEAD-box helicase 43)
- DENR (density regulated re-initiation and release factor)
- DIAPH1 (diaphanous related formin 1)
- DMAC2L (distal membrane arm assembly component 2 like)
- DNASE2 (deoxyribonuclease 2, lysosomal)
- EED (embryonic ectoderm development)
- EIF1 (eukaryotic translation initiation factor 1)
- ELF5 (E74 like ETS transcription factor 5)
- EMC7 (ER membrane protein complex subunit 7)
- ENO3 (enolase 3)
- ERAP1 (endoplasmic reticulum aminopeptidase 1)
- ERLIN1 (ER lipid raft associated 1)
- FAM149B1 (family with sequence similarity 149 member B1)
- FBXO42 (F-box protein 42)
- FGA (fibrinogen alpha chain)
- FHL2 (four and a half LIM domains 2)
- FKBP4 (FKBP prolyl isomerase 4)
- FOXI1 (forkhead box I1)
- GAL (galanin and GMAP prepropeptide)
- GARRE1 (granule associated Rac and RHOG effector 1)
- GDI2 (GDP dissociation inhibitor 2)
- GLRX2 (glutaredoxin 2)
- GNB1 (G protein subunit beta 1)
- GNPDA1 (glucosamine-6-phosphate deaminase 1)
- GPC5 (glypican 5)
- GPR137 (G protein-coupled receptor 137)
- GTF2H5 (general transcription factor IIH subunit 5)
- H2AC8 (H2A clustered histone 8)
- H3C8 (H3 clustered histone 8)
- HLA-DMA (major histocompatibility complex, class II, DM alpha)
- HRH3 (histamine receptor H3)
- HROB (homologous recombination factor with OB-fold)
- HUS1 (HUS1 checkpoint clamp component)
- IFNA2 (interferon alpha 2)
- IL12A (interleukin 12A)
- IL17RC (interleukin 17 receptor C)
- IL1A (interleukin 1 alpha)
- IL4R (interleukin 4 receptor)
- JMJD6 (jumonji domain containing 6, arginine demethylase and lysine hydroxylase)
- KCTD5 (potassium channel tetramerization domain containing 5)
- KNG1 (kininogen 1)
- LINC01565 (long independently transcribed non-coding RNA 1565)
- MAP4K5 (mitogen-activated protein kinase kinase kinase kinase 5)
- METRN (meteorin, glial cell differentiation regulator)
- MNAT1 (MNAT1 component of CDK activating kinase)
- MOG (myelin oligodendrocyte glycoprotein)
- NOX4 (NADPH oxidase 4)
- NR3C1 (nuclear receptor subfamily 3 group C member 1)
- NTRK2 (neurotrophic receptor tyrosine kinase 2)
- NUP93 (nucleoporin 93)
- NUSAP1 (nucleolar and spindle associated protein 1)
- P3H2 (prolyl 3-hydroxylase 2)
- PCLAF (PCNA clamp associated factor)
- PDE4DIP (phosphodiesterase 4D interacting protein)
- PGRMC1 (progesterone receptor membrane component 1)
- PHKB (phosphorylase kinase regulatory subunit beta)
- PKLR (pyruvate kinase L/R)
- RFX5 (regulatory factor X5)
- RRN3 (RNA polymerase I transcription factor RRN3)
- SGF29 (SAGA complex associated factor 29)
- SH3BP5 (SH3 domain binding protein 5)
- SHB (SH2 domain containing adaptor protein B)
- SMNDC1 (survival motor neuron domain containing 1)
- SPTAN1 (spectrin alpha, non-erythrocytic 1)
- ST7 (suppression of tumorigenicity 7)
- TCERG1 (transcription elongation regulator 1)
- TNPO2 (transportin 2)
- TP53BP1 (tumor protein p53 binding protein 1)
- TSPAN3 (tetraspanin 3)
- TUBB6 (tubulin beta 6 class V)
- XBP1 (X-box binding protein 1)
